# GSE114883 0 V 5 ROMIDEPSIN HUMAN

Organism: Homo sapiens
Source: Enrichr library RummaGEO DrugPerturbations 2025
Set type: genes differentially expressed after treatment with a drug or compound
Resource: https://rummageo.com/

Up-regulated or higher (1601):
AAMDC, AAMP, ABAT, ABCB9, ABCD1, ABCD3, ABCG1, ABCG4, ABHD17B, ABHD6, ABHD8, ABTB2, ACAA1, ACADSB, ACAP3, ACBD7, ACHE, ACO1, ACOXL, ACSBG1, ACSL1, ACTN4, ACTRT3, ADAM15, ADAM9,
ADAMTS17, ADAMTSL5, ADGRB2, ADGRL1, ADIPOR1, ADIPOR2, ADM, ADM5, ADRA2B, AFDN, AFMID, AGRN, AHDC1, AHNAK2, AIG1, AJUBA, AK7, ALAD, ALDH4A1, ALDOC, ALS2, AMDHD2, ANAPC11, ANKRD13A, ANKRD13B,
ANKRD27, ANKRD35, ANKRD42, ANKRD50, ANKRD54, ANKRD9, ANLN, ANO10, AP1B1, AP2S1, AP3M2, API5, APLP1, APLP2, APOBEC4, APTX, ARG2, ARHGAP33, ARHGAP39, ARHGAP9, ARHGEF12, ARID3A, ARID3C, ARIH1, ARL13B,
ARL3, ARL6, ARL6IP1, ARL6IP6, ARMC1, ARMC9, ARMCX2, ARPC5L, ARRDC4, ASAH1, ASAP3, ASB6, ASF1B, ASMTL, ASNS, ASPM, ASRGL1, ASTL, ATAD3A, ATAD5, ATAT1, ATF3, ATG101, ATG2A, ATG4A,
ATG4B, ATOSB, ATP1B1, ATP5F1B, ATP5MC3, ATP6AP2, ATP6V0A1, ATP6V0D1, ATP6V1A, ATP6V1D, ATP7B, AUNIP, AURKA, AVPI1, AZIN2, B3GALNT2, B3GNT2, B3GNT4, B4GALNT1, B4GALT5, BAD, BAIAP3, BAMBI, BARD1, BARX1,
BBS12, BCAT2, BCKDHB, BCL2L11, BCL2L12, BCL6, BCL6B, BCORL1, BMF, BMP2K, BMS1, BNIP3, BNIP3L, BOLA3, BOP1, BPHL, BRD3OS, BRI3BP, BSG, BSPRY, BTBD3, BTG3, BUB1B, BUD31, BZW1,
C11orf42, C12orf75, C17orf107, C19orf47, C1orf198, C1orf52, C1QL1, C1QL4, C20orf96, C2CD2L, C2orf69, C4orf33, C4orf46, C6orf132, C7orf57, CABLES1, CABLES2, CACFD1, CACTIN, CADM4, CALR, CAMTA1, CAPN5, CARHSP1, CARMIL3,
CASKIN2, CASP9, CAST, CASTOR2, CATSPERT, CAVIN1, CBARP, CBX1, CBX2, CBX8, CCDC110, CCDC112, CCDC138, CCDC157, CCDC166, CCDC184, CCDC74A, CCDC74B, CCDC77, CCDC82, CCDC85C, CCDC87, CCDC88A, CCNB1, CCNB1IP1,
CCNB2, CCND1, CCNE1, CCNF, CCP110, CCSAP, CCT2, CD151, CD81, CDC20, CDC37, CDC42BPG, CDC42EP4, CDC45, CDC6, CDCA2, CDCA4, CDCA8, CDH15, CDH24, CDH9, CDK2, CDK2AP2, CDKL2, CDKL3,
CDKL5, CDKN1C, CDKN3, CDON, CDR2L, CEBPA, CELA2B, CELSR2, CENPE, CENPF, CENPI, CENPN, CENPU, CENPX, CEP112, CEP131, CEP55, CEP72, CEP78, CEP85, CEP97, CERCAM, CETN2, CFAP119, CFAP184,
CFAP20, CFAP43, CFAP57, CFAP91, CFAP99, CGB7, CGN, CHAF1B, CHD9, CHEK2, CHKA, CHML, CHORDC1, CHPF, CHRM4, CHRNA10, CHRNE, CHST2, CHSY1, CHTF18, CIB2, CILP2, CIMAP3, CISD1, CKAP2,
CKAP2L, CKAP5, CKB, CKS2, CLBA1, CLCN2, CLCN7, CLDN9, CLEC16A, CLIC4, CLIP2, CLN8, CLPTM1, CLSPN, CLTCL1, CLUH, CMC2, CMTM4, CNIH2, CNNM4, CNOT12, COASY, COL1A1, COL7A1, COLQ,
COPB1, COQ2, CORO1C, CORO6, COTL1, CPEB3, CPEB4, CPSF4, CPT1C, CPTP, CRACR2B, CRAMP1, CREG1, CRELD2, CRY2, CRYGS, CS, CSPP1, CTIF, CTNNAL1, CTNND1, CTNS, CTSK, CTSV, CTTNBP2NL,
CTU2, CXADR, CXCL16, CYB5A, CYB5B, CYB5R1, CYCS, CYP2R1, CYP2U1, CYP46A1, CYP4F22, CYSTM1, CYTH3, DAAM1, DACT3, DCDC1, DCLRE1B, DCTPP1, DCUN1D5, DCXR, DDAH2, DDI2, DDIAS, DDIT3, DDX10,
DDX46, DECR2, DENND2C, DENND3, DEPDC1, DEPDC7, DFFA, DGCR6L, DHCR7, DIABLO, DISP3, DIXDC1, DKKL1, DLC1, DLL4, DLX2, DMXL1, DNAAF3, DNAH6, DNAI1, DNAI7, DNAJB1, DNAJB11, DNAJB5, DNAJC1,
DNAJC28, DNAL1, DNM1, DNM2, DNM3, DNMT3B, DOCK4, DOK4, DONSON, DOP1A, DOP1B, DPF3, DPH3, DPM1, DPM2, DPYSL4, DRC10, DRC3, DRC5, DSEL, DTL, DUSP10, DUSP5, DUSP8, DUSP9,
DYNC2H1, DYNC2I1, DYNC2I2, DYNLL2, DYRK3, DZANK1, E2F1, ECHS1, ECT2, EEF1A2, EEIG2, EFCAB11, EFCAB9, EFNA3, EFNA4, EFNB1, EFNB2, EFNB3, EFR3B, EGFL7, EGR2, EHD1, EHD4, EID3, EIF1AX,
EIF2B3, EIF4A3, EIF5A2, ELL2, ELL3, ELOF1, ELOVL3, EMC9, ENAH, ENKD1, ENPP2, ENY2, EPAS1, EPB41L2, EPB41L5, EPHB3, EPOP, EPPK1, EPS8L1, ERCC6L, ERI1, ERRFI1, ERVK3-1, ESCO2, ESPL1,
ESRP2, ESS2, ETFBKMT, ETHE1, ETV5, EVI5L, EXTL1, EXTL2, EZH2, F11R, FAF1, FAHD1, FAM111B, FAM131A, FAM149B1, FAM161A, FAM171A2, FAM199X, FAM220A, FAM222A, FAM227A, FAM234A, FAM234B, FAM53C, FAM89B,
FANCA, FANCB, FANCI, FAR1, FARP2, FARSB, FBXL18, FBXO2, FBXO31, FBXO36, FBXO43, FEM1C, FER, FGD6, FGF11, FGF22, FGF9, FGFR3, FGFR4, FGFRL1, FIGNL1, FIRRM, FKBP7, FKBPL, FLYWCH2,
FN3KRP, FNBP1L, FNDC11, FOCAD, FOXD1, FOXJ1, FOXK2, FOXP4, FOXRED2, FRMD6, FRMD8, FSCN1, FSCN3, FTSJ3, FUT2, FUT5, FXYD7, FZD5, FZD7, FZD8, FZD9, GABARAPL2, GABBR1, GADD45B, GAL3ST3,
GALE, GALNT10, GAMT, GAN, GAPDH, GARIN4, GARNL3, GAS2L1, GATA2, GBP5, GCA, GCDH, GCNT1, GCSH, GDAP2, GDE1, GDF11, GDI1, GEMIN5, GET1, GFOD1, GFPT2, GGCX, GGH, GINS1,
GINS2, GINS4, GIPC1, GIPR, GJA1, GJC2, GLB1L2, GLCE, GLO1, GLRA2, GLRX, GLRX5, GLS2, GLYR1, GM2A, GMCL1, GMNN, GMPPB, GNB1L, GNB4, GNG7, GNG8, GNL2, GNPTG, GNS,
GOLGA6L9, GPC1, GPC2, GPC5, GPHA2, GPHRB, GPN3, GPR153, GPR180, GPR35, GPRIN1, GPSM2, GPX4, GRB2, GRHL1, GRID2IP, GRIN2D, GRK4, GRN, GRPEL1, GSKIP, GSTA4, GSTCD, GTF2H3, GVQW3,
GZF1, H1-0, H1-1, H1-5, H2AC11, H2AC12, H2AC14, H2AC25, H2AJ, H2AX, H2AZ2, H2BC13, H2BC14, H2BC15, H2BC17, H2BC18, H2BC26, H2BC4, H2BC9, H3-3B, H3C7, H4C15, HARS1, HASPIN, HAUS3,
HAUS8, HCAR3, HCFC1R1, HCN3, HDAC3, HDGFL2, HDIP1, HEATR5A, HECTD4, HELZ2, HERPUD1, HES6, HEY1, HEY2, HID1, HIGD1A, HILPDA, HINFP, HIP1, HIRA, HLA-DMB, HLTF, HMGB3, HMGCR, HMMR,
HOMER1, HOMER2, HOOK2, HOXD8, HPX, HRAS, HROB, HS6ST1, HSD11B1L, HSD17B10, HSDL1, HSPA12B, HSPA2, HYAL2, HYCC1, HYCC2, HYOU1, ICAM5, ID1, IDH1, IDH3A, IER3, IER3IP1, IFFO2, IFI27,
IFI27L1, IFI30, IFITM10, IFT140, IFT22, IFT43, IFT52, IFT54, IFT56, IFT70A, IFT88, IGBP1C, INAFM1, INAFM2, ING3, INIP, INKA1, INPP5A, INPP5K, INSRR, INTS11, INTS5, IPMK, IQCE, IQCK,
IQUB, IRAK2, IRF4, IRF6, IRGM, IRGQ, ISL2, ISYNA1, ITM2C, ITPKA, ITSN1, IZUMO4, JADE3, JAG2, JAKMIP3, JARID2, JMJD8, JPT1, JUND, JUP, KANK2, KANK3, KANSL1, KATNIP, KAZALD1,
KBTBD8, KCNC3, KCNH3, KCNH4, KCNH8, KCNIP2, KCNJ11, KCNN2, KCNN3, KCNT1, KCTD21, KCTD5, KCTD6, KDM1B, KDM5B, KHDRBS3, KHK, KIAA0319, KIAA0408, KIAA0513, KIAA0586, KIAA0930, KIAA1614, KIAA1958, KIDINS220,
KIF11, KIF13B, KIF14, KIF18A, KIF20B, KIF23, KIF27, KIF2C, KIF3A, KIF3B, KIF5A, KIF5C, KIFC1, KLF10, KLF15, KLHL25, KLHL7, KLHL8, KNL1, KNSTRN, KPNA2, KREMEN2, L1CAM, L2HGDH, LACTB,
LAGE3, LAMP2, LAPTM4B, LCA5L, LGALS1, LGMN, LLGL2, LMCD1, LMLN, LMTK3, LOC102724023, LOC112694756, LPCAT3, LRP11, LRPAP1, LRRC3, LRRC42, LRRC56, LRRC73, LRTM3, LRWD1, LUZP1, LY6G6C, LYPD3, LYRM7,
LYSET, LZTS3, MACIR, MAD2L2, MAFA, MAGT1, MAML3, MAOA, MAP1LC3A, MAP1S, MAP2K3, MAP3K8, MAP3K9, MAPK11, MAPK15, MAPK8, MAPK8IP1, MAPK9, MAPKAPK2, MAPT, MARCKSL1, MARS2, MATCAP1, MBOAT2, MCAM,
MCAT, MCM10, MCM4, MCM7, MCOLN1, MED19, MED20, MED26, MEGF9, MELK, METRN, METRNL, METTL2A, MEX3A, MEX3B, MEX3D, MFN1, MFSD12, MIA3, MICAL3, MICALL2, MIDN, MIGA2, MIMS1, MIPEP,
MISP3, MKNK1, MKNK2, MLEC, MLF2, MMD, MMGT1, MMP15, MMP9, MNMIP1, MNX1, MOB3B, MOBP, MORC2, MORN1, MORN2, MPC2, MPIG6B, MPND, MPV17L2, MPZL1, MRPL4, MRPS17, MSANTD1, MSH6,
MSMO1, MSRB1, MTCL1, MTHFR, MVD, MVK, MXD1, MYCBP, MYL6, MYL6B, MYL7, MYLIP, MYO15A, MYO1A, MYORG, N4BP3, NABP1, NACAD, NACC1, NAMPT, NANS, NAPSA, NAT8, NATD1, NBEAL1,
NBPF10, NCAPD2, NCAPD3, NCAPG, NCAPG2, NCAPH, NCAPH2, NCMAP, NCOA3, NDC80, NDFIP2, NDRG4, NDUFA2, NDUFB3, NECAP1, NECTIN1, NECTIN3, NEDD4L, NEK2, NEK4, NEMP1, NFIA, NFIL3, NFKB2, NGFR,
NIBAN2, NIPAL1, NKD1, NKD2, NKIRAS1, NKIRAS2, NLGN2, NLN, NOC2L, NOLC1, NOP9, NOSIP, NPHP4, NPTN, NPTX1, NQO2, NR4A1, NR4A2, NR6A1, NRARP, NRGN, NRIP3, NRM, NRSN2, NRTN,
NSFL1C, NT5M, NTAQ1, NTN5, NTNG2, NUMBL, NUP58, NUP93, NUP98, NUSAP1, NXF1, NXN, NXPH4, NYAP1, OASL, OAT, OAZ3, OBSL1, OCEL1, ODF2, OMP, ORC4, ORC6, ORMDL2, OSBPL6,
PABPC1L, PACSIN3, PAFAH1B3, PANK3, PAPSS1, PAQR3, PAQR4, PARD6A, PAXIP1, PCBP3, PCDH1, PCDH9, PCMT1, PCNA, PCNX3, PCOLCE, PCYT2, PDLIM7, PDPK1, PDXP, PDZD8, PEAK1, PEDS1, PEG10, PELI3,
PEPD, PER1, PEX13, PEX3, PFKFB2, PFKFB4, PGBD1, PGM2L1, PGM3, PHAF1, PHETA1, PHF13, PHF20, PHF6, PHKG2, PHLDA2, PHOSPHO1, PHRF1, PI4K2A, PIERCE1, PIGA, PIGN, PIGQ, PIK3C2A, PIK3R2,
PIKFYVE, PILRA, PIM3, PIMREG, PIP5KL1, PITHD1, PITPNA, PITX3, PKD1, PKIG, PKMYT1, PKNOX1, PLA2G12A, PLA2G15, PLAT, PLAUR, PLCB3, PLCD3, PLCD4, PLCG2, PLEKHA8, PLEKHB2, PLEKHG2, PLEKHH3, PLEKHO2,
PLOD1, PLS1, PLTP, PLXNA1, PLXNA3, PMEPA1, PNPLA2, POGLUT2, POLA1, POLD2, POLE, POLE2, POLG2, POLK, POLN, POLR1G, POLR2K, POLR2L, POMGNT2, POP5, POU3F1, POU3F2, POU4F1, POU5F1, PPARA,
PPFIA1, PPFIA3, PPFIA4, PPIL6, PPIP5K1, PPM1J, PPM1N, PPME1, PPP1R12C, PPP1R13B, PPP2R5B, PPP4R4, PPY, PRADC1, PRC1, PRDX2, PRKAR2B, PRKCA, PROC, PRODH, PRR11, PRRT2, PRRT3, PSMD2, PSMG1,
PSRC1, PTCD2, PTCH2, PTGES2, PTK2, PTPRU, PTTG1, PURG, PUS3, PUS7, PWP2, PXK, PYCR3, R3HCC1, RAB23, RAB24, RAB2B, RAB30, RAB3A, RAB3IP, RAB40B, RABEP1, RACGAP1, RAD51AP1, RAD54B,
RAD9A, RALGAPA2, RALGPS1, RANBP10, RAP2A, RAPGEFL1, RASD2, RASSF4, RASSF7, RBBP5, RBFA, RBKS, RCAN1, RCN3, RCOR2, RECQL4, REEP2, REEP6, RFC4, RFESD, RFX2, RGS11, RGS9BP, RHEBL1, RHOBTB2,
RHPN2, RIMS3, RING1, RIPK4, RNASEH2A, RND2, RNF121, RNF123, RNF152, RNF183, RNF24, RNF41, RNFT2, RNGTT, RNPS1, ROGDI, ROM1, ROPN1L, RPAP3, RPGRIP1L, RPS6KA2, RPS6KA5, RPS6KC1, RPUSD1, RRBP1,
RRP9, RSPH3, RTF1, RTN2, RUNDC3A, RUSC1, RUVBL2, SAC3D1, SACK1D, SACK1E, SACK1F, SANBR, SAP130, SAP30, SAPCD2, SAR1B, SBF2, SBNO1, SCAMP4, SCARB1, SCLY, SCML2, SCN5A, SCN7A, SCOC,
SCRG1, SDE2, SDF2, SELENOK, SEMA3F, SEMA6C, SEPHS2, SEPTIN3, SEPTIN4, SERAC1, SERPINB9, SERPINF1, SERPINI1, SERTAD3, SESN2, SEZ6L2, SGO2, SH2B2, SH2B3, SHB, SHF, SHISA2, SHOC2, SHPK, SHQ1,
SIGLEC1, SIPA1L2, SIRAL1, SIRT2, SIRT4, SIRT7, SKA3, SKI, SLBP, SLC10A5, SLC15A2, SLC16A3, SLC17A7, SLC22A1, SLC22A31, SLC25A10, SLC25A15, SLC25A19, SLC25A21, SLC25A22, SLC25A23, SLC25A25, SLC25A36, SLC25A39, SLC25A4,
SLC25A41, SLC26A6, SLC27A1, SLC29A1, SLC2A13, SLC2A3, SLC2A4, SLC2A6, SLC2A8, SLC30A3, SLC31A1, SLC31A2, SLC35A2, SLC35D4, SLC35E1, SLC38A12, SLC39A14, SLC39A3, SLC39A6, SLC41A2, SLC4A11, SLC4A8, SLC60A2, SLC66A2, SLC68A1,
SLC6A4, SLC6A8, SLC8A2, SLCO4A1, SMAD6, SMARCD2, SMIM10L2B, SMIM8, SMOX, SMPD3, SMTN, SMYD4, SNAI3, SNAPC1, SNAPC2, SNAPC4, SNN, SNRNP25, SNRNP48, SORBS1, SOX4, SOX8, SP5, SPACA4, SPAG4,
SPAG5, SPAG6, SPAG9, SPAM1, SPATA17, SPATA2L, SPATA33, SPATA6, SPDL1, SPECC1, SPEF1, SPIRE1, SPIRE2, SPMIP8, SPRED1, SPRYD7, SPTAN1, SPTBN2, SPTBN4, SPTLC2, SQLE, SRCIN1, SRD5A1, SREBF1, SRFBP1,
SRGAP2, SRRD, SS18L1, SSX2IP, ST6GALNAC3, STAC2, STAP2, STARD3NL, STARD9, STAT1, STC2, STEEP1, STIMATE, STIP1, STK24, STK32C, STK40, STMN1, STPG1, STRBP, STRIP2, STX1A, STX3, STX5, STX6,
STX7, STXBP1, SUGP1, SUN1, SUV39H2, SV2A, SWAP70, SYAP1, SYCE2, SYCP2, SYN1, SYNGR2, SYNGR3, SYNJ1, SYP, SYT12, SYVN1, TAC3, TAF10, TAF3, TAF6, TAF6L, TAOK3, TASP1, TBC1D16,
TBC1D2, TBC1D20, TBC1D24, TBC1D8, TBCCD1, TBL3, TCF19, TDRKH, TEAD1, TEAD3, TEDC2, TELO2, TENT5B, TESK2, TEX101, TEX2, TEX30, TGFBR1, THOP1, TICRR, TIGD3, TIGD4, TIMM22, TIMM50, TIMP2,
TINCR, TIPE1, TIPIN, TK1, TLCD2, TLE1, TLE6, TLN2, TM7SF2, TMC3, TMC4, TMCC2, TMED2, TMED8, TMEM120B, TMEM132A, TMEM151A, TMEM170B, TMEM184B, TMEM198, TMEM201, TMEM231, TMEM242, TMEM25, TMEM255B,
TMEM38B, TMEM52, TMEM81, TNFRSF10C, TNFRSF12A, TNFRSF19, TNFSF9, TONSL, TOP2A, TOR1AIP2, TOR1B, TOX4, TPH2, TPM3, TPMT, TPPP, TPRN, TPST2, TPX2, TRAF4, TRIM36, TRIP10, TRMT44, TRNP1, TROAP,
TRPM5, TSEN34, TSHZ3, TSNAX, TSPAN15, TSPAN31, TSPAN4, TSPAN7, TSPAN9, TTBK1, TTC21A, TTC21B, TTC8, TTK, TTLL10, TTLL11, TTYH3, TUBB2A, TUBB3, TUBB4A, TUBG1, TUFT1, TULP3, TULP4, TXNDC16,
TXNDC17, TYW1B, UBALD1, UBE2A, UBE2C, UBE2L5, UBE2S, UBE2T, UBE2V2, UBE2W, UBE4A, UBL4A, UBL5, UBN1, UBR3, UBR7, UBTD1, UBTD2, UCHL3, UFD1, ULBP1, ULBP2, ULBP3, ULK4, UNC119,
UNC13B, UQCC3, UQCC4, USP37, USP39, USP49, USP54, USP6NL, VASP, VAT1, VAV2, VCL, VDAC2, VDR, VKORC1L1, VPS37A, VPS37D, VPS53, VPS72, VSIG10L, VSIG2, VWA1, VWA5B2, WARS1, WASF1,
WDCP, WDR19, WDR25, WDR3, WDR31, WDR47, WDR62, WDR7, WDR70, WFS1, WHRN, WIPI1, WNK2, WNK3, WNT11, XPR1, XXYLT1, YBX2, ZBED4, ZBTB9, ZC3H14, ZCCHC14, ZCCHC17, ZCCHC24, ZDHHC19,
ZDHHC3, ZDHHC9, ZFP3, ZFP41, ZFPM1, ZFTA, ZIK1, ZKSCAN5, ZMIZ2, ZMYND10, ZMYND19, ZNF117, ZNF197, ZNF250, ZNF280C, ZNF324, ZNF324B, ZNF445, ZNF470, ZNF488, ZNF490, ZNF503, ZNF526, ZNF555, ZNF557,
ZNF565, ZNF567, ZNF57, ZNF670, ZNF703, ZNF709, ZNF765, ZNF77, ZNF771, ZNF774, ZNF778, ZNF789, ZNF791, ZNF850, ZNF878, ZNF891, ZNG1B, ZNRD2, ZNRF3, ZSCAN16, ZSCAN2, ZSCAN21, ZSCAN22, ZSCAN23, ZSWIM4,
ZSWIM6

Down-regulated or lower (967):
ABCC4 ABCC5 ABCE1 ABLIM1 ABRACL ACAA2 ACOT2 ACSL5 ACSL6 ACSS1 ACTN1 ACTR2 ACTR3 ACTR3C ADCY7 ADH5 ADI1 ADORA2A ADSS2 AFG1L AGO4 AK5 AKAP10 AKAP3 AKAP9
AKNA AKT2 ALDH16A1 ALDH5A1 ALG10B ALG13 ALG8 AMFR AMIGO2 AMPD3 ANAPC13 ANAPC15 ANGEL2 ANK3 ANKH ANKRD36C ANKRD44 ANP32B AP4S1 AP5S1 APBB1IP APH1A APOBR APOL3 APOL6
ARAF ARAP1 ARAP2 ARB2A ARFGAP2 ARFGEF1 ARHGAP1 ARHGAP15 ARHGAP25 ARHGAP27 ARHGAP30 ARHGAP45 ARHGAP9 ARHGDIA ARHGDIB ARHGEF1 ARHGEF11 ARHGEF18 ARHGEF2 ARHGEF5 ARHGEF6 ARID1B ARLN ARPC2 ASB1
ASPSCR1 ASXL1 ATAD2B ATG13 ATM ATP10A ATP5MC2 ATP6V1E2 ATXN10 ATXN7 ATXN7L1 AURKAIP1 AVEN B3GALT4 BAG2 BBX BCL11B BCL2L1 BCLAF1 BDH1 BDH2 BICRAL BID BIN1 BIN2
BLOC1S1 BORCS7 BPTF BRD1 BRD9 BRPF3 BTN2A1 C11orf68 C16orf54 C2CD2 C2CD5 CAMK2D CAMK4 CAPN1 CAPN2 CARD11 CARD16 CARD8 CARMIL2 CARS1 CASD1 CASP1 CASP4 CC2D1B CCL28
CCNDBP1 CCNI2 CD2 CD247 CD28 CD3D CD3E CD4 CD40LG CD44 CD47 CD5 CD52 CD53 CD6 CD84 CD96 CDC25B CDC42SE1 CDC50B CDIN1 CDK13 CDK5RAP2 CDKAL1 CELF2
CEP120 CERS2 CES2 CFLAR CFP CHD3 CHIC1 CHST10 CHTOP CKAP4 CLEC1B CLEC2D CLIP1 CLIP4 CLK4 CLN3 CLPX CNOT6L CNPY3 COG7 COMMD10 COMMD7 COMT CORO1A CPEB2
CPLANE1 CRACR2A CREBBP CRYBG1 CSDE1 CSK CTCF CTDSP1 CTDSP2 CTPS2 CTSO CTSS CUL1 CUL4B CUL5 CXCR4 CXCR5 CYREN CYTH1 CYTIP CZIB DARS1 DAZAP1 DAZAP2 DBNDD2
DCAF8 DCTD DDOST DDX17 DDX19B DDX54 DDX60 DDX60L DEAF1 DECR1 DEF6 DELE1 DENND11 DENND1B DENND1C DENND2D DENND4B DERA DERL1 DGKA DGLUCY DHRS12 DHRS4 DHRS7 DHRSX
DHX35 DICER1 DIP2C DIS3L DNAH1 DNAJB14 DNMT3A DOCK10 DOCK11 DOCK2 DOCK8 DPP4 DRC2 DTX3L DUS3L DUSP16 DVL3 DYRK1A DYRK2 E2F3 ECHDC2 ECPAS EDEM1 EGLN1 EGLN2
EIF2AK2 EIF2S2 ELF2 ELF4 ELOF1 EMB EMP3 ENTHD1 EPC1 EPC2 EPS15 ERBIN ERCC6L2 ESR1 ETS1 EVI2B EVL FAIM FAM169A FBLN7 FBRS FBXO4 FBXO7 FCMR FERMT3
FGD3 FKBP11 FLOT2 FMNL1 FMO4 FNBP4 FNDC3A FNIP2 FOXP1 FSAF1 FUCA2 FUT4 FYB1 GABPA GABPB2 GALC GANC GATAD1 GBE1 GBP1 GBP4 GCFC2 GCNT4 GDNF GIMAP2
GIMAP5 GIMAP6 GIMAP7 GLYCTK GMEB2 GMFG GMIP GNAS GNG2 GNL3L GPA33 GPR174 GPR183 GPRASP1 GPSM3 GPX7 GRAMD1B GRAP GRAP2 GSTO1 GTF2I GTF2IRD2B GTF3A GTF3C2 GTF3C3
GTF3C6 GTPBP6 HACD4 HAX1 HCFC1 HCLS1 HDGF HECTD1 HENMT1 HERC3 HERC6 HEXA HGSNAT HIPK3 HKDC1 HMGB1 HMGN2 HMGN4 HNRNPL HNRNPU HNRNPUL1 HPS1 HPS4 HS1BP3 HSH2D
IBTK ICE2 ICOS IDE IDNK IFI16 IFI35 IFITM1 IFITM2 IKBKE IKZF1 IKZF3 IL16 IL27RA IL2RG IL6R IL7R INPP5D INTS3 INTS6L IPCEF1 IPO8 IQGAP2 IRAG2 IRAK1
IRF2BP2 ISG20 ITCH ITFG2 ITGA4 ITGA5 ITGAL ITGAV ITK ITM2A ITM2B ITPA ITPKB ITSN2 IVD JADE1 JADE2 JAK2 JAK3 KALRN KANSL1 KAT2B KAT5 KAT6B KBTBD2
KCNA3 KCNAB2 KCNH8 KDELR3 KDM3B KDM8 KLF2 KLF3 KLF6 KLHL27 KLHL3 KLHL42 KLHL9 KRIT1 L3MBTL2 LANCL1 LARP1 LARP7 LAX1 LCK LCP2 LDB2 LEF1 LEPROTL1 LGALS3BP
LGALS8 LIMD1 LIMD2 LIMK2 LIMS1 LIMS2 LITAF LRP10 LRRC37B LRRC41 LRRN3 LRTOMT LSP1 LTAP1 LTB LUC7L2 LY9 LZTR1 LZTS2 MAML2 MAN2A1 MAN2A2 MAP2K7 MAP3K1 MAP4K4
MAPK13 MAPKAP1 MAU2 MAZ MBNL3 MBTPS1 MCCC2 MCPH1 MCRS1 MCUB MDFIC MED12 MED13L MED15 MEI1 METAP1D METTL4 METTL8 MEX3C MFNG MGMT MICALL1 MID1IP1 MID2 MINAR1
MLH3 MLKL MMADHC MOB3C MON1B MON2 MOV10 MPDU1 MPPE1 MRPL54 MSANTD3 MSI2 MSL2 MSL3 MTIF2 MTMR2 MTR MX2 MYB MYBBP1A MYC N4BP2L2 NAGPA NAXD NCKAP1L
NCOA2 NCOA7 NCOR2 NCSTN NDUFB2 NDUFS2 NEMP2 NFYC NHLRC1 NIBAN1 NLRC3 NLRP1 NLRX1 NMI NOD1 NR1D2 NR1H2 NR2C2 NSD1 NSMAF NSUN3 NT5C NUMA1 OARD1 OAS2
OCIAD1 OCIAD2 OTUD4 OXCT1 P2RX4 P2RY10 P4HTM PAN3 PARN PARP12 PARP14 PARP15 PARP4 PARP8 PARP9 PARVG PATZ1 PBXIP1 PCBP1 PCED1B PCIF1 PCSK7 PDE3B PDE4D PDE6B
PDLIM2 PDS5A PDSS2 PEX2 PGAP3 PGGT1B PGLS PHACTR2 PHF11 PHF12 PHF19 PHF2 PHF8 PI4KB PICK1 PIGB PIGG PIGO PIK3C2B PIK3CA PIK3CG PIK3IP1 PITPNC1 PIWIL4 PLA2G6
PLAC8 PLCB2 PLCL2 PLEKHA2 PLEKHA3 PLEKHM2 PLEKHO1 PLOD3 PLPP5 PMF1-BGLAP PNKD POGK POGLUT3 POLA2 POLE4 POLL POU6F1 PPCS PPP2R1A PPP2R5A PPP3CC PPP4R3A PRCC PRDM10 PRDM11
PRKACB PRKCA PRKCH PRKCQ PRNP PRORP PRR33 PSMB10 PSMB8 PSTPIP1 PTPN4 PTPN6 PTPN7 PTPRA PTPRC PTPRU PVRIG PXDN PYHIN1 PYM1 RAB11FIP2 RAB1B RAB43 RABEP2 RABL3
RAD21 RAD51D RASAL3 RASGRF2 RASGRP1 RASGRP2 RASSF3 RBM19 RBM23 RBM26 RBM3 RBM33 RBM39 RBM41 RBM43 RBM5 RCAN3 RCC1L RCSD1 RESF1 RFFL RFTN1 RGCC RHOH RIN3
RINL RIOX2 RIPOR2 RNASE3 RNASEH2B RNASEL RNF103-CHMP3 RNF167 RNF169 RNF187 RNF44 RNF7 RNPEPL1 ROCK1 RPRD2 RPTOR RREB1 RTKN2 RTP4 RUNX1 RXRB S100A6 S1PR1 S1PR4 SAFB
SAMD9 SAMD9L SAMHD1 SAMSN1 SASH3 SATB1 SBNO2 SCAF11 SCAF8 SCCPDH SCML4 SCRN2 SELENOH SELL SELPLG SENP6 SEPSECS SEPTIN7 SERPINB1 SETD1B SETD7 SETDB1 SH2D1A SH3BGRL SH3GLB1
SH3TC1 SIDT1 SIPA1L1 SIRPG SLAMF1 SLC12A6 SLC16A6 SLC16A7 SLC25A13 SLC35C1 SLC35H1 SLC37A1 SLC38A1 SLC46A3 SLC5A10 SLC6A16 SLC6A9 SLC7A6 SLC9A9 SLC9B2 SLFN12L SLTM SMAD3 SMAD4 SMARCA2
SMARCAD1 SMARCAL1 SMG5 SMIM11 SMYD2 SNRPN SNTB1 SNX14 SNX20 SNX9 SORBS3 SORL1 SOS1 SOS2 SPATA13 SPCS3 SPNS1 SPOCK2 SPTBN1 SREK1 SRSF4 SRSF8 ST20-MTHFS ST3GAL1 ST6GAL1
STAG2 STAM2 STAMBPL1 STAT5A STAT6 STING1 STK10 STK38 STK39 STRN4 SUPT3H SVIL SYCP2 SYNE1 SYNE2 SYNE3 SYNJ2BP TACC3 TADA1 TADA3 TAF1 TAGAP TANGO6 TAOK1 TAPBP
TARP TBC1D10C TBC1D4 TBC1D5 TBL1X TBXAS1 TCEAL1 TCF25 TCF7 TCP11L2 TDRD3 TESPA1 TEX264 TFAP4 TGFBR2 TGFBRAP1 TGIF1 THEMIS THOC7 THUMPD2 TIAL1 TIGIT TIMCC TIRAP TLE5
TLK1 TLN1 TLNRD1 TLR1 TM9SF4 TMBIM1 TMBIM4 TMC6 TMEM154 TMEM164 TMEM18 TMEM204 TMEM216 TMEM222 TMEM229B TMEM254 TMEM268 TMEM272 TMEM35B TMEM62 TMEM63A TMEM87B TMEM94 TMLHE TMSB4Y
TMX4 TNFRSF1A TNFSF8 TNRC18 TOE1 TOR3A TRABD2A TRAF1 TRAF3IP2 TRAF3IP3 TRAF5 TRANK1 TRAT1 TRERF1 TRIB2 TRIM21 TRIM22 TRIM56 TRIM8 TRIOBP TRIP12 TRMO TRMT2B TRPC4AP TRPV2
TSPAN14 TTC22 TTC27 TTC39C TUBGCP3 TXK TXNDC15 TXNRD2 TYW3 U2AF2 UBA7 UBASH3A UBE2J1 UBE2Z UBTF UFC1 UNC13D UNK UNKL URGCP USF2 USP13 USP22 USP24 USP3
USP5 USP7 USP9Y UTP20 UTRN UTY VGLL4 VILL VNN2 VPS35L VPS52 VPS54 VSIG1 WAS WDR13 WDR33 WDR45 WDR81 WIPF1 XIAP XYLT1 YDJC YJU2 ZBED1 ZBED11
ZBED5 ZBTB1 ZBTB14 ZBTB33 ZBTB38 ZBTB4 ZBTB44 ZBTB45 ZC3H12D ZC3H4 ZC3H7B ZC3HAV1 ZCCHC3 ZCWPW1 ZDHHC17 ZDHHC2 ZDHHC21 ZFAT ZFP37 ZFP64 ZFP91 ZFX ZFY ZHX2 ZKSCAN7
ZMYND11 ZMYND8 ZNF185 ZNF226 ZNF236 ZNF24 ZNF276 ZNF280D ZNF318 ZNF32 ZNF33A ZNF33B ZNF362 ZNF383 ZNF384 ZNF395 ZNF41 ZNF414 ZNF441 ZNF518A ZNF528 ZNF582 ZNF619 ZNF621 ZNF639
ZNF652 ZNF655 ZNF671 ZNF688 ZNF689 ZNF708 ZNF747 ZNF764 ZNF783 ZNF787 ZNF831 ZNF85 ZNHIT6 ZNRF2 ZSCAN29 ZXDB ZZZ3

Study: GSE114883
